Organism: Homo sapiens
Source: Enrichr library HDSigDB Human 2021
Set type: gene signatures collected for Huntington's disease research
Resource: https://www.hdinhd.org/

Genes (1168):
AAR2, AARSD1, ABCB9, ABCD4, ABCF1, ABCF2, ABCF2-H2BK1, ABHD12, ABHD14A, ABHD16A, ABHD17A, ABT1, ABTB1, ACAA2, ACBD4, ACD, ACER2, ACOT13, ACTB, ACTG1, ACTL6B, ACTN2, ACTN4, ACTR3B, ACY1,
ADCK5, ADGRB1, ADPRS, ADRM1, ADSL, AFG3L2, AGAP3, AGPAT1, AHCY, AHSA1, AIMP1, AIMP2, AIP, AK6, AKAP8L, AKT1S1, ALAS1, ALDH2, ALDOA, ALDOC, ALG1, ALG1L2, ALG3, ALKBH7, ANAPC16,
ANGPTL6, ANKRD37, ANXA11, ANXA6, AOPEP, AP1S1, AP2A1, AP2M1, AP5S1, APLP1, APRT, ARF1, ARF5, ARFGAP1, ARFGAP2, ARHGAP10, ARHGDIA, ARHGEF15, ARHGEF39, ARL5C, ARL6IP5, ARPC1A, ARPC2, ARPC3, ARPC5L,
ARRDC2, ASB11, ASB2, ASB6, ASIC4, ASNS, ASPHD1, ASPHD2, ATF5, ATF6B, ATG101, ATG4D, ATP1A1, ATP5F1A, ATP5F1B, ATP5F1D, ATP5MC1, ATP5MC3, ATP6AP1L, ATP6V0D1, ATP6V1E1, AUP1, AURKAIP1, AVEN, AVPI1,
B4GALNT1, B4GALT3, B4GAT1, B9D2, BABAM1, BABAM2, BAD, BAG6, BAIAP2, BANF1, BAX, BCCIP, BCKDHA, BCKDK, BCL3, BCL7B, BEX1, BEX2, BLOC1S1, BLVRB, BNIP1, BOP1, BORCS8, BRMS1, BSG,
BTBD6, BUB3, BUD23, BUD31, BYSL, C1QTNF4, C1S, C2CD2L, C4A, C4B, C4B_2, CA11, CABP1, CACNB1, CACNB3, CACNG1, CACNG3, CACNG4, CALM2, CALM3, CALR, CAMKV, CBR3, CCDC106, CCDC107,
CCDC12, CCDC61, CCDC92, CCDC97, CCL19, CCM2, CCT3, CCT7, CD248, CDC34, CDC37, CDIPT, CDK2AP2, CDK5R2, CDK5RAP1, CDPF1, CELF3, CENPV, CEP19, CEROX1, CERS1, CFL1, CHCHD10, CHCHD3, CHMP2A,
CHMP4B, CHMP4BP1, CHPF, CHRM1, CHST1, CHST12, CHURC1-FNTB, CIAO1, CIAO3, CIART, CINP, CITED4, CIZ1, CKB, CLU, CNBD2, CNBP, CNPPD1, COA3, COMMD4, COMT, COPE, COPS6, COPS7A, COPZ1,
COQ4, COQ8A, CORO1B, CORO7, COX10, COX14, COX4I2, COX5B, COX6A1, COX6A2, CPNE5, CPT1C, CRABP1, CREB3, CRELD1, CRELD2, CRIP1, CRIP2, CRMP1, CSNK2B, CSTB, CTDNEP1, CTNNBL1, CTSA, CTU2,
CTXN1, CUEDC2, CX3CL1, CXXC1, CYB561D2, CYB5A, CYB5R1, CYP46A1, CYSTM1, DACT2, DAND5, DAP3, DAPK3, DBN1, DBP, DCAF4, DCAF4L1, DCAF4L2, DCPS, DCTN1, DCTN3, DCTN6, DCTPP1, DDA1, DDIT3,
DDIT4L, DDOST, DDT, DDTL, DDX18, DDX27, DDX28, DDX47, DDX49, DDX54, DEPP1, DGUOK, DHODH, DHRS7, DHRS7B, DMAP1, DMTN, DMWD, DNAJB5, DNAJC17, DNAJC7, DNAL4, DNLZ, DNPEP, DOK3,
DPF1, DPH2, DPM2, DPP3, DRC1, DRD2, DRG1, DRG2, DTNB, DTX3, DUS1L, DUSP14, DUSP26, DUT, DXO, DYM, E2F4, ECSIT, EEF1A2, EEF1AKMT1, EEFSEC, EEPD1, EFNA3, EFTUD2, EGFL7,
EGLN2, EGR1, EHBP1L1, EIF1, EIF2B1, EIF2B4, EIF2B5, EIF3B, EIF3C, EIF3CL, EIF3D, EIF3G, EIF3L, EIF4A1, EIF4A3, EIF4H, EIF5A, EIF5AL1, EIPR1, ELAC2, ELOB, ELP5, EMC10, EMC3, EMC4,
EMCN, ENG, ENO2, EPHB6, EPHX1, EPHX4, EPN1, EPOR, EPS8L1, ERCC1, ERF, ESAM, ESD, ESRRA, ETFB, EXOSC4, EXTL1, FAH, FAM110B, FAM162A, FAM171A2, FAM174B, FAM43B, FARS2, FASTK,
FBLL1, FBXL15, FBXL6, FBXO31, FBXW5, FEZ1, FGFBP1, FIBP, FIZ1, FKBP2, FKBP8, FN3K, FNTB, FSD1, FTH1, FUOM, FXYD1, FXYD2, FXYD3, FYRD1, GABARAPL1, GABARAPL3, GABRD, GADD45GIP1, GALNT18,
GAPDH, GARS1, GAS5, GATB, GCAT, GDE1, GEMIN6, GET3, GFUS, GGT1, GGT2P, GGT3P, GGT7, GGTLC1, GGTLC2, GGTLC3, GINS2, GIPC2, GLMP, GMPPA, GMPPB, GMPR, GNB2, GNB5, GNL1,
GOT2, GPANK1, GPAT2, GPATCH4, GPD1, GPI, GPR6, GPS1, GPS2, GPT, GPX1, GRB7, GRIK5, GRIN1, GRINA, GRIPAP1, GRWD1, GSG1L, GSTM1, GSTM2, GSTM3, GSTM5, GSTP1, GTF2F1, GTF2H4,
GTPBP6, H2AC18, H2AC19, H2AZ1, HAGH, HAGHL, HBB, HBD, HDGFL2, HEBP1, HHATL, HHIPL1, HIRIP3, HMBS, HMGCL, HMOX2, HPCA, HRAS, HRCT1, HRH3, HSD17B10, HSD17B8, HSF1, HSP90AB1, HSP90AB3P,
HSPA8, HSPB1, HSPB2, HSPBP1, HTRA1, IAH1, ICAM2, ICAM5, ID1, IER5, IER5L, IFITM1, IFITM2, IFITM3, IGFBP2, IGFBP4, IGFBP7, IGHMBP2, IGSF8, IL11RA, IL34, IL3RA, ILF2, IMPDH1, ING4,
INHA, INKA2, INO80E, INSYN1, INTS5, IRF2BP1, ISOC2, ISYNA1, ITPA, ITPKA, JAKMIP1, JMJD7-PLA2G4B, JOSD2, JSRP1, JUP, KANK3, KARS1, KAT2A, KATNB1, KCNH3, KCNIP3, KCNJ11, KCNJ4, KCNJ8, KCNS1,
KCTD17, KIFC1, KLC3, KLF16, KLF5, KLHDC4, KLHDC9, KLHL35, KMT5C, KPTN, KRT10, KRT25, KRT9, LAMP5, LANCL1, LCMT1, LDB1, LDHA, LDHB, LEMD2, LENEP, LENG9, LHPP, LIMD2, LIME1,
LIN7B, LMO4, LMOD1, LONP1, LPCAT4, LRFN3, LRFN4, LRRC14, LRRC42, LRRC73, LRRN2, LRWD1, LSM4, LSM7, LYPLA2, LYRM4, MAD2L2, MAF1, MAK16, MAN2C1, MANBAL, MAP1LC3B, MAP1LC3B2, MAP1S, MAP2K2,
MAPKAPK5, MARCHF3, MATK, MBD3, MCHR1, MCM5, MCRS1, MDH1, MDH2, MECR, MED10, MED16, MED24, MED25, MED27, MED28, MED29, MEIS3, MEIS3P1, MEIS3P2, MEN1, METTL18, METTL22, MGAT4B, MGP,
MIB2, MICU1, MIEN1, MIF, MLF2, MMP17, MOSPD3, MPDU1, MPP3, MPPE1, MPST, MRM3, MRPL12, MRPL16, MRPL2, MRPL24, MRPL30, MRPL4, MRPL40, MRPL42, MRPL44, MRPL46, MRPL53, MRPL57, MRPL58,
MRPS18C, MRPS21, MRPS28, MRPS33, MRPS7, MRTO4, MSRA, MT-CO2, MT1X, MT2A, MTHFSD, MTLN, MTX1, MUC3A, MUC3B, MUS81, MXRA8, MYG1, MYL12A, MYL12B, MYL6, MYL9, MZT2A, MZT2B, NAA80,
NAB2, NABP2, NAPA, NAT14, NAXD, NCDN, NCK2, NCLN, NDOR1, NDUFA1, NDUFA10, NDUFA11, NDUFA5, NDUFA7, NDUFA9, NDUFAF3, NDUFB10, NDUFB3, NDUFB7, NDUFS3, NDUFS4, NDUFS7, NDUFS8, NDUFV1, NDUFV2,
NECAB2, NEU2, NFKBIB, NFS1, NFYC, NGEF, NHP2, NIT1, NIT2, NLRP6, NOB1, NOC2L, NOC4L, NOL12, NOP53, NOP9, NOSIP, NOTCH4, NR1H2, NR4A1, NRDE2, NRGN, NRN1L, NSG2, NUBP2,
NUDT16L1, NUDT18, NUDT3, NUMBL, NUP62, NUP85, OAF, OAZ1, OGFR, ORMDL3, OTUB1, OTULIN, PACSIN3, PAF1, PAM16, PANTR1, PARP6, PARS2, PCBP3, PCGF1, PCNA, PCP4, PCP4L1, PCYT2, PDCD2L,
PDCD6, PDE4C, PDLIM7, PDRG1, PDYN, PEBP1, PEF1, PELP1, PENK, PER1, PET100, PEX16, PEX6, PFDN2, PFDN6, PFKM, PFN1, PGAM2, PGK1, PHB2, PHC2, PHGDH, PHYHIP, PIANP, PIAS4,
PICK1, PIGY, PIH1D1, PIK3R2, PIN1, PKM, PLA2G4B, PLCL2, PLCXD1, PLD3, PLEKHG5, PLEKHJ1, PLK5, PLPP7, PLRG1, PNKP, POC1A, POFUT3, POLL, POLR1B, POLR1G, POLR1H, POLR2C, POLR2F, POLR2J,
POLR2J2, POLR2J3, POLR2K, POLR2L, POLR3H, POMC, POP5, POP7, POR, PORCN, POU3F1, PPA2, PPDPF, PPIL2, PPOX, PPP1CA, PPP1R12C, PPP1R1A, PPP1R1B, PPP1R37, PPP1R3G, PPP2R1A, PPP2R5D, PPP4C, PPT2,
PQBP1, PRADC1, PRCC, PRDX6, PREB, PRELID1, PRKAG1, PRKCG, PRKCSH, PRMT1, PRPF6, PRR22, PRR7, PRRT1, PRRT2, PRRT3, PRSS53, PSD, PSENEN, PSMA5, PSMA7, PSMB2, PSMB3, PSMB4, PSMB5,
PSMB6, PSMC1, PSMC2, PSMC3, PSMC4, PSMD13, PSMD2, PSMD3, PSMD7, PSMD9, PSME3IP1, PSMG4, PTGES3L-AARSD1, PTMS, PTOV1, PTP4A3, PTPMT1, PTPRN, PTPRN2, PUF60, PWWP2B, PYCR2, QARS1, RAB24, RAB3IP,
RAB40C, RABAC1, RABGGTA, RABL6, RAD9A, RALY, RAMP1, RANBP3, RAP1GAP, RASGRP2, RASIP1, RASSF1, RBBP7, RBCK1, RBFA, RBM42, RBP4, RCE1, RCOR2, REC8, REEP2, REM2, RFC5, RFNG, RGS11,
RGS14, RIPOR1, RIT1, RMND5B, RNF112, RNF126, RNF166, RNF167, RNF207, RNF208, RNF40, RNPEP, ROMO1, RPA2, RPL28, RPL29, RPL31, RPL7A, RPP21, RPP25, RPP25L, RPRML, RPS19BP1, RPS6KA4, RPS6KB2,
RPUSD1, RRAS, RRP1, RRP7A, RRP7BP, RRP9, RTF2, RTKN, RUNDC1, RUVBL1, RUVBL2, RXRB, RXRG, S100A10, S100A4, S100A6, SAFB, SAMD1, SAP25, SART1, SBSN, SCAMP3, SCAMP4, SCNM1, SCO2,
SDHC, SDR39U1, SEC13, SELENOM, SELENOW, SEM1, SEPHS2, SEPTIN5, SERPINA3, SERPINA9, SERPINC1, SERTAD1, SETD4, SF3A2, SF3A3, SF3B5, SGSM3, SGTA, SH3BGRL3, SH3GLB2, SHB, SHF, SHKBP1, SHMT2, SIGIRR,
SIL1, SIRT7, SLC25A3, SLC25A33, SLC25A5, SLC35A4, SLC35H1, SLC37A4, SLC61A1, SLC68A1, SLC7A4, SMARCB1, SMARCD3, SMG9, SMIM18, SMIM20, SMN1, SMN2, SMYD5, SNAI3, SNAPC2, SNHG20, SNRNP40, SNRPA, SNRPB,
SNRPC, SNRPD1, SNRPD2, SNRPD3, SNX15, SNX17, SNX3, SPAG7, SPATA2L, SPNS1, SPOUT1, SPPL2B, SPRY2, SPSB3, SRA1, SRM, SRP9, SRRT, SSNA1, SSRP1, SSTR5, SSU72, ST3GAL5, ST6GALNAC2, STARD10,
STARD3, STK11, STK32C, STMN4, STN1, STUB1, STX4, STX6, SUCLG1, SUPT5H, SURF2, SYMPK, SYNPO, SYT12, SYT3, TADA3, TAF10, TAF11, TAF1C, TAF9, TALDO1, TAMALIN, TARBP2, TBC1D17, TBCC,
TBL3, TCEAL3, TCEAL5, TCP1, TDG, TECPR1, TECR, TEN1, TESC, TEX264, TGFBR3L, THAP11, THAP4, THAP7, THEM6, THOC5, THOC6, THOP1, THY1, TIMM10, TIMM13, TIMM23, TIMM23B, TIMM44, TINAGL1,
TIPE1, TM2D2, TM7SF2, TMCO6, TMED9, TMEM107, TMEM109, TMEM11, TMEM115, TMEM120A, TMEM132A, TMEM151A, TMEM158, TMEM191B, TMEM191C, TMEM192, TMEM198, TMEM205, TMEM208, TMEM234, TMEM240, TMEM250, TMEM256, TMEM258, TMEM259,
TMEM265, TMEM38A, TMEM41A, TMEM50A, TMEM51, TMEM86B, TMPRSS6, TMPRSS9, TNFRSF25, TNNI1, TOMM34, TOMM40, TOMM40L, TP53, TPGS1, TPI1, TPM1, TPRA1, TPST1, TPST2, TRAPPC3, TRIAP1, TRIM28, TRMT1, TRPC4AP,
TSPO, TSR3, TUBA4A, TUBG1, TUFM, TUT1, TXN2, TXNL4B, TYRO3, TYSND1, U2AF1, U2AF1L4, U2AF2, UBA52, UBAC1, UBALD1, UBB, UBC, UBE2G2, UBL7, UBOX5, UBTF, UBXN6, UFC1, UNC45B,
UPP1, UQCC1, UQCR11, UQCRB, UQCRC1, UQCRQ, UROD, USHBP1, USP18, USP21, USP41P, UTP4, VARS1, VGF, VMA22, VPS16, VPS18, VPS25, VPS45, VPS52, VPS53, VPS72, VRK3, VTI1B, VTN,
VWF, WASHC3, WBP2, WDR18, WDR45, WDR54, WDR73, WDR74, WDR83OS, WNT2, WRAP73, WTIP, XAB2, XRCC1, YARS1, YIF1A, YIF1B, YIPF3, YJEFN3, ZBTB17, ZBTB45, ZBTB48, ZBTB8A, ZC3HC1, ZDHHC1,
ZDHHC12, ZDHHC18, ZDHHC4, ZFAND2B, ZFPL1, ZFYVE19, ZNF18, ZNF32, ZNF414, ZNF524, ZNF574, ZNF628, ZNF653, ZNF707, ZNF821, ZNHIT2, ZNRD2, ZSWIM7

Gene set: Genes Up-Regulated In WT Treated With PLX3397 Vs Control GSE136158
Study: GSE136158
